Organism: Homo sapiens
Source: Harmonizome dataset LINCS L1000 CMAP Chemical Perturbation Consensus Signatures
Set type: small molecule perturbation
Association: gene-small molecule associations by differential expression of gene following small molecule perturbation
Measurement: gene expression by L1000 assay

Increased expression (236):
EGR3, CEMIP2, SH3BP5, JUN, SLC6A2, PFKFB3, KIAA0040, DPYSL2, CCND3, IER3, FOSB, SLC25A44, ELMO2, RUBCN, ATMIN, TOB2, CYTH1, PHLDA2, PTPRE, MAP1S, PRKCD, HIVEP2, KIF3C, CHSY1, DUSP7,
ELF4, DUSP6, EGR2, CRYBG1, SLC20A1, APPBP2, KLF10, BLVRA, EGR1, TENT4A, SH3BGRL3, CCNA2, AREL1, PPP2R1B, TRIB1, BAZ1A, LIF, SPATA2L, SLC67A1, PLEKHB2, NEDD9, BCL10, TSC22D2, PPRC1, E2F3,
BLCAP, RNF24, CCL2, F2RL1, ATP1A1, WDR47, PLAGL2, PTPRA, MGLL, ZFP36, NOP56, TPST1, TCEA2, HLX, CD2BP2, SFXN3, HECTD3, VCL, FDFT1, ICE1, IL1RAP, CELSR2, ABCF3, ZCCHC2, RAB11FIP5,
RUFY2, GOLM1, EHD1, FOXO1, GFPT2, MAF, ZDHHC7, RNMT, XPO6, URGCP, TIAM1, STX1A, PER2, GBF1, SUSD6, STK17A, EPB41L2, NPTXR, MAP3K9, DPYSL4, ZDHHC13, VPS16, TICAM1, YEATS2, HK1,
GOLGB1, TBPL1, MPZL1, TIPARP, PIM1, MAPK7, TRAM2, MSH6, LMNA, AKAP12, MCCC1, PITRM1, AFF1, TUBA4A, AP2A2, WWP2, DAB2, PTGER4, RND3, ARHGAP17, TBC1D4, DUSP5, CTNS, FAM131A, ATP6V1B2,
LSG1, CDK5R1, ZCCHC14, ARHGEF7, G6PD, DYNC1H1, MFSD12, ADAMTS9, FCHO1, AMPD2, FNBP1L, SEMA4D, MAP3K4, KCNK1, CH25H, JAG1, PRSS8, HECA, KHDC4, PARP1, IGSF3, SPSB1, UTP3, MAST3, DDX24,
FAM50A, YLPM1, RNF19B, GAA, ZNF217, IL6, TNK2, MPRIP, PITPNA, BNIP3L, PCYOX1L, SYNJ1, RUNX1, SMPD1, PMEPA1, AVL9, MLXIP, SEC14L1, RUNDC3A, FHOD1, PRP4K, TMEM131, PANK2, ZBTB11, SCPEP1,
KAT6A, CHMP1A, EMP1, RAP1GAP, NR4A1, MAFF, ADGRB1, MYO9A, GBP2, EP300, TSPAN14, HDAC1, SAFB, RPS6KA1, MIR22HG, NFATC2IP, SEC24B, ESYT1, STX12, HOMER1, SF3A1, PTHLH, MBNL1, ALAS1, WDR37,
IRS1, CDIPT, HACD2, LEPROTL1, PLEKHM1, MMD, GNL2, MAP3K6, SYNE2, MVP, FOXK2, UBA1, JAK1, GTF3C1, ZC3H12A, PLA2G15, MAPKAPK2, STK38, STXBP1, ZBTB7A, ACBD3, SECISBP2L, SLC36A1, USP12P1, EIF4A3,
KDSR, LRP8, NCOA6, CDKN1A, TMX4, MAP7D1, BACH2, HMGCR, SRPX, PPP1R10, BAMBI

Decreased expression (212):
PCK2, SLC11A2, B9D1, DYRK4, RABEPK, DUS4L, LIAS, MDM4, HAX1, PPIB, SSR2, TAF9B, TTPA, CASQ2, XPOT, ZNF253, CYP7A1, HIKESHI, PMFBP1, STX17, TXNDC15, PIGP, SHMT2, GABPA, MTERF4,
METTL16, CYP20A1, RAD51B, MRPS14, CBLIF, HP1BP3, OIP5, UTS2, ERCC8, MRPL49, CD48, PAM16, ATP4B, CAB39L, SPATS2, ONECUT1, PGM5, DNASE2, APIP, INVS, ICE2, DEPDC1, TARBP2, ORC3, HEXA,
CZIB, FOXL1, FAABTP, COPE, MRPL35, TRIM48, MRPS18B, LSM4, FKBP11, SIRT5, MAGOHB, GTF3A, FERRY3, PPCDC, MTHFS, TIMM22, SEC61B, P2RX7, MCRS1, CYP27A1, GPR65, MRPL46, ZNF345, TMEM258, EXOSC8,
LIPF, NUDT2, DCAF17, LINC01260, KLF1, VRK2, CSTA, TMEM209, MSH3, GKN1, PECR, ATP1B4, MOCS2, CD1E, MRPL11, NUP37, OSGEPL1, AGPS, MEIS2, MCTP1, UQCR11, DIXDC1, METTL5, PRIM1, STAG3L4,
TIMM44, PLAC1, RFXAP, KCNMB1, GHITM, RPAIN, GK3, ZNF33B, PUS7L, ANAPC13, RPL35, VGLL1, ATG12, ZNF576, NIF3L1, CCDC59, CNPY3, TBX4, EPB41, MAPKAPK5-AS1, MS4A2, PSPH, AIMP1, BECN1, COMMD10,
ZBTB7C, YAP1, CPED1, SNUPN, AGPAT3, CHRNB1, UGGT1, PLN, ITGB3BP, MAPKAP1, ABCC9, ATG7, INHA, MAGT1, NABP2, ZFAND1, APTX, SLC22A11, MRPS18C, FBXO40, DHRS7B, BNIP1, PROC, ALDH1B1, PFDN1,
RSL1D1, TKFC, AKIP1, CYB5R4, ENSA, MYL5, PYROXD1, UPK2, GUF1, SLC7A11, MARS1, MSH4, LYRM2, DBT, H1-4, DELE1, ERO1B, ATP8B4, ATXN10, TUBD1, EXOSC5, MTNR1B, ENTR1, RSL24D1, POLE3,
CDCA3, PCP4, MAP3K20, EIF4EBP1, CCDC91, ARHGAP15, ZNF93, TFR2, LMAN1, CXXC4, TRMO, NUBPL, GALK2, CCND2, ALG5, PPP1R3C, GIN1, STK16, LILRB4, CYP2F1, XRCC4, LTF, GAST, NME6, COPS7A,
POT1, RPL13A, HACD3, AMZ2, KLHL12, AARS1, PCDHB3, EFCAB11, XPO4, DZIP3, TRPV5, ZSCAN31

Set: BRD-K47337578
